# Nf microdeletion microrna located region, PMC5370280 (Table3)

Organism: Homo sapiens
Source: Enrichr library Table Mining of CRISPR Studies
Set type: hits from tables of published CRISPR screens

Genes (18):
- RAB11FIP4 (RAB11 family interacting protein 4)
- ATAD5 (ATPase family AAA domain containing 5)
- LRRC37B (leucine rich repeat containing 37B)
- EVI2A (ecotropic viral integration site 2A)
- MIR4725 (microRNA 4725)
- SUZ12 (SUZ12 polycomb repressive complex 2 subunit)
- EVI2B (ecotropic viral integration site 2B)
- UTP6 (UTP6 small subunit processome component)
- RNF135 (ring finger protein 135)
- MIR193A (microRNA 193a)
- CRLF3 (cytokine receptor like factor 3)
- MIR365B (microRNA 365b)
- TEFM (transcription elongation factor, mitochondrial)
- COPRS (coordinator of PRMT5 and differentiation stimulator)
- NF1 (neurofibromin 1)
- OMG (oligodendrocyte myelin glycoprotein)
- ADAP2 (ArfGAP with dual PH domains 2)
- MIR4733 (microRNA 4733)

Study: PMC5370280
